BE-27-RQ61_1uM
Homo sapiens, Harmonizome dataset NIBR DRUG-seq U2OS MoA Box Gene Expression Profiles

Dose=1uM (Novartis)

Set type: drug perturbation
Association: gene-drug perturbation associations by differential expression of gene following drug perturbation
Measurement: gene expression by RNA-seq

Increased expression (20):
- MYL6 (myosin light chain 6)
- HAL (histidine ammonia-lyase)
- CASP10 (caspase 10)
- CYB561A3 (cytochrome b561 family member A3)
- DIO2 (iodothyronine deiodinase 2)
- RBP1 (retinol binding protein 1)
- AGER (advanced glycosylation end-product specific receptor)
- HSPA6 (heat shock protein family A (Hsp70) member 6)
- NLRP4 (NLR family pyrin domain containing 4)
- TLR4 (toll like receptor 4)
- PTH2 (parathyroid hormone 2)
- ASPHD1 (aspartate beta-hydroxylase domain containing 1)
- MUC5AC (mucin 5AC, oligomeric mucus/gel-forming)
- CHGA (chromogranin A)
- STMN4 (stathmin 4)
- NPAS4 (neuronal PAS domain protein 4)
- MBD3L2B (methyl-CpG binding domain protein 3 like 2B)
- ZFP90 (ZFP90 zinc finger protein)
- CYGB (cytoglobin)
- UBN2 (ubinuclein 2)

Decreased expression (1805):
MAP4K4, PPY, CSRNP1, RXRA, SPCS1, PPIC, ISCU, RCAN2, DSTN, REX1BD, TMEM126A, EMP2, BNIP2, SAMD4A, PRKAG1, WWC3, MAD2L1, HNRNPA3, GGT1, TRIM5, PURB, TMEM98, ANKLE2, RBMS2, PSMD7,
VEZF1, MANEAL, PLA2G15, SRP19, TFPT, CANX, C2orf68, STARD4, SLC7A11, TCFL5, TXLNA, CCDC32, MED4, BRD3OS, PLPP4, PRPF38A, UBE2E3, PRKCZ, C6orf89, TMEM167A, ELOVL5, OSBPL10, TMEM120A, ABCF1, UPF1,
RNF8, TMEM43, GLI2, RAB13, ADAM10, ATG13, NKAPD1, KBTBD2, ARPC5L, CCDC3, ORAI1, RASSF1, ARHGAP11A, EXT1, RPL36AL, ORC6, TXNDC11, SHB, NFKBIE, SEC14L2, CDC42BPA, FAM107B, CDC42EP4, DNAJC25-GNG10, USP9X,
MTHFD2, IFT57, EIF3L, SRRD, WRNIP1, MAFG, NSA2, FLYWCH1, HMGCL, ZNF404, TMEM123, HNRNPK, PRR5, DXO, MAP3K4, COG8, METAP1, TMEM50B, MRPS18C, LARP1, TIMP3, CDYL, NAA50, DNAJC21, IDH2,
LPIN2, XPO7, SEH1L, MLH1, DYNC1LI1, GNB5, TTC1, CDC27, TOP2B, DPYSL4, TPR, JMJD7-PLA2G4B, MFF, MED29, ARPC2, IARS2, LASP1, EIF2D, EIF2B1, LLPH, SEPTIN11, NOL3, KPNA1, SPNS1, ADH5,
GNAS, FAM222B, ATPAF2, CEP250, PRKRIP1, TP53, EML4, ZFHX3, SIKE1, VPS25, ESRRA, PHLDA2, PIP4K2B, CCDC102A, CTNNBIP1, CEP41, FAM32A, PGM3, VAMP8, AASDHPPT, GTF2E2, GEMIN7, MCUR1, RGS10, RBM4B,
PSMD14, PSME4, ATAD2, SETD7, SMUG1, ANP32E, TAOK1, GIGYF2, LMNB1, TTLL4, ARHGEF7, MRNIP, SELENOS, SHFL, SYPL1, CAND1, COX17, FAM168A, NIP7, RNPEPL1, SLC50A1, TCOF1, AUP1, TSC22D1, GRPEL2,
EVA1A, INPP5J, MMACHC, TUSC3, AMMECR1L, BAG2, HLA-C, TOP1MT, TP53INP2, SF3B1, UBXN2B, DNAJC11, EPDR1, ZFR, RTL10, FECH, YY1, GNAI1, ARMCX3, RNASE12, ZDHHC5, ITM2B, VPS29, KLHL12, EXOSC3,
TMEM184B, XTBD1, TMEM203, STRA6, DHRS1, APPBP2, HOXB7, SARS2, DUSP11, THRB, SKA1, UBALD2, TSPAN3, CDC25C, SAMD1, PDCD10, TSPAN5, AKAP8, CYTH3, USP14, ANO2, HSF1, COPZ2, CCDC74B, GSK3B,
SETD5, COQ10A, BFAR, NOL4L, EDIL3, POLE, DCAF13, NCKAP1, ERO1A, SHARPIN, DDX50, GOLGA4, PAFAH1B1, PHIP, MYO10, ZC3H14, SYAP1, DDX11, HACD2, MTCH2, CYB561, LY6K, DEXI, EID1, CISD2,
CENPW, PREPL, PCNX1, PRKCI, TMEM170A, TCF7L1, NOL10, CLSPN, DNAAF5, DBT, M6PR, RPL27A, SERGEF, ELP3, CDK5RAP2, MRPL53, EFTUD2, UTP23, LBX2, MAP1B, ANXA1, ERN1, STK17A, DUS1L, SUPV3L1,
LSG1, NCAPD3, PUS1, VMA12, JTB, DNASE2, POLGARF, UBE2Q1, PMVK, ARID1A, FBXW5, PTCD3, UGP2, B9D1, CDK1, IER5L, RAB26, WNK1, STX5, DUSP12, CSTB, TBKBP1, RGS3, GFM2, BMP4,
NNT, PRAME, STIM1, RNF31, ZNF3, PYGL, CLIP4, FBXO28, ATG10, FYRD1, CBX4, ZFYVE26, MZT1, SMG9, ARMCX2, PHTF1, RHOQ, TAF4, TMEM14C, AEBP1, UBE3A, USP42, GCDH, ADNP, RYK,
SLAIN2, PIGS, RBIS, NQO2, PTGES2, MTMR4, HOOK2, FADD, SURF2, SCPEP1, NUDT5, HMGB3, GDF15, MRGBP, CASC3, HDAC8, PKNOX1, MYH9, STX4, KRTAP2-3, PEPD, PTPRA, EIF4H, SMIM26, SPATS2,
USP24, ATP5PF, BLOC1S5, GCC1, PPP2R2A, GRWD1, PARN, LIMD2, CFAP20, PXMP2, PRXL2C, GIT1, MCAM, DPYSL2, PACSIN2, DOCK1, PDE6D, EARS2, NDC1, MYORG, TRAFD1, CTNNA1, ARRB2, RFC5, RPS20,
GALNT10, EPB41L2, JPT1, HADHB, GSTT2, RPIA, ADGRE5, TELO2, MTREX, TAF11, LIN9, PIGV, TPMT, TFG, DROSHA, FANCI, MSTO1, TSPAN9, FBL, TBC1D13, RPS4X, SEC31A, FST, CETN2, CERS4,
ISCA1, C15orf61, RRP9, SLC39A11, STAT3, TENT4A, AMZ2, MAPK14, HGH1, UBE2E1, SERPINB1, FAM234A, SRRM5, SH3GL1, COPRS, MAN2A1, KLK6, RAN, COL6A2, TAX1BP1, ZNF830, COX7A2L, ARL4D, NOMO1, ELOA,
DNMBP, ATXN7L3B, TCF7L2, NHSL2, GM2A, SFXN5, DOLPP1, MTX2, TGFB1, MTPN, MRPL9, UBE2R2, CMC2, RCOR3, ZNF90, SLMAP, GMPPB, SEPTIN2, DLST, ITPRIPL2, KIAA1191, COG1, CORT, GOLGA3, ADAM19,
NDUFA1, RBBP8, TLCD1, YWHAQ, RBM14-RBM4, TOB2, NCOA3, TIMM9, LIMS2, RRAS2, NSMF, CTIF, AVEN, SERTAD4, ACTG1, TPRG1L, CFAP298, NUDT19, TMED5, SRR, SLC25A23, TBC1D24, MRPL45, USP47, PPP1R15A,
ARHGEF1, TMEM45A, ZBTB42, ERAL1, C12orf75, ACOT9, ASH2L, COX20, ERVK3-1, NUP85, TMEM177, SMURF2, SPTB, TMEM214, SP100, ARID1B, MAGED1, CDA, RNF41, CUL4B, ID1, TM2D3, RHOA, TRIM44, TUG1,
EIF3B, MAT2B, KCTD9, ZNRF2, TOP3B, ZNF622, DNAJC15, SLC39A9, RNF213, KPNA3, CCDC28A, TRIO, AK5, GSTM3, HEATR1, PPM1A, RAB40C, TRNAU1AP, BRD1, RUNX2, AAGAB, POMT2, HRNR, ECE1, SIGIRR,
NRAS, MPND, YLPM1, TTLL12, ATG4B, SYNCRIP, MRPL52, FSTL1, CCDC47, RPL9, TMEM41A, INKA2, MFN2, HNRNPH3, ZNF48, HYLS1, NDC80, METTL17, MGST3, EMSY, VMA22, ARID3B, CASP6, AGO1, FANCA,
ZFAND5, CRIP2, PLK2, CRKL, GNPTG, BRK1, COPS7B, FANCF, HSPD1, MRM2, PINK1, DNAJC2, TRNP1, RAB22A, FNTA, TMED9, GATD1, LMBR1, RNF11, GPR176, RAB9A, POLR3C, PDCL, NUBPL, GPR108,
LONP2, SLC25A15, PRRC1, IFT46, DOCK2, RPS17, CSNK1G3, PHACTR4, C1QTNF12, KREMEN2, GPC4, CLIC1, MALT1, NDUFV2, UMAD1, CLPTM1L, GLB1, LANCL2, DPP8, IFITM3, C1orf122, CLCC1, TPM4, CFAP58, C1GALT1,
EID2, RPS28, VIM, CDK5RAP3, RASL10B, TOE1, ANP32B, MBOAT2, UXT, RGMB, PPFIBP1, AP2B1, TRIM41, ZNF703, RAB7B, DNAJC30, FAM111A, EIF1B, VRK2, BLOC1S6, RAB11A, LRR1, RAB31, CDC25A, DNAJA2,
CDK2AP2, SQLE, TUBB6, NDUFA10, NDFIP1, SPPL3, UBR5, SS18L2, COLGALT1, PHF14, ABL1, CLTCL1, KCTD15, SERPINE1, TIMM10B, SERF1A, TTC39C, DELE1, DCD, LPCAT3, USP13, SRSF11, TMEM11, BROX, RUSC1,
RAP1GAP2, ALDH4A1, MAOA, TMEM50A, TMEM132A, KAT8, YWHAH, GPRASP2, SLC39A14, NOL6, GPX3, MTHFSD, ACOT4, PRPF3, ADI1, CDC23, MYC, TAF7, USP36, MKS1, MGAT5, PSAT1, ACTR3, NCOA5, SAP130,
EPN1, KHDC1, CSRNP2, KIRREL1, TACC1, JPT2, SON, PARP14, SMC1A, NEK7, DOK1, FGFRL1, WDTC1, BLMH, POLR3D, COPA, SH3BP1, CAPN2, ADCK5, NMRK1, PPP2R5B, ATP1B3, RPL4, HNRNPF, STX12,
SNW1, PTTG1IP, RPS11, AURKA, RMDN3, TP53I13, MT2A, SNX12, TRIP12, SLC44A2, GINS1, RPL34, IPO13, AOX1, COL12A1, METTL9, DERPC, MYEOV, BACE2, SFT2D2, PPOX, TUBA4A, DHRSX, LAMB3, PACRGL,
PHB2, TATDN2, BICRA, IDH3G, TOPBP1, NPR2, LDOC1, HNRNPAB, MYCBP2, GMDS, DDB2, GINM1, NAPRT, GATC, CPNE2, EFEMP2, SPRED2, METTL4, DNAJC1, ERI3, BPNT1, HMGA2, SSX2IP, MARK4, VPS33A,
EIF2S2, AKR1A1, GFOD2, MRPS23, LPIN1, ZNF326, SCO1, MEA1, POLR1A, TYW2, RPL17-C18orf32, MBD6, FAM229B, QRICH1, MAVS, SVIP, FXR2, EIF1, P3H4, MADD, WDR45, TMEM51, STK11IP, GALNT14, PHLDB2,
MARVELD1, PRRC2A, PHLPP1, DNAJA3, SLC6A4, DHX36, ZNF280D, COL13A1, RAB33B, PPP1R8, NAB2, UBE2L6, FAM47E-STBD1, TFRC, RTN3, SRGAP2, HNRNPR, LMTK2, GTF2IRD2B, ASMTL, GRSF1, HEMK1, RARS2, E2F6, PTDSS1,
CAMSAP1, CLTC, HMX2, HDHD2, ILF2, PNKP, CRYZL1, SURF6, SUSD6, MICALL2, RPS16, CHCHD2, LAMP2, ZNF586, FUNDC1, CDCA4, UQCRB, ARHGEF25, FAM120B, HNRNPLL, SLC2A4RG, TYMS, ZBTB35, MXRA7, TRNT1,
RPL26, FARP1, CREM, TXNL4A, PDAP1, PPARG, C9orf78, NECTIN4, ELMOD3, ZNF239, ATF4, RAB4A, ZNF16, SMAD2, KAZN, C1orf56, PCYOX1, YTHDF2, CDC42SE1, TMEM127, NME1-NME2, RSRC1, MASTL, KLHDC10, UBP1,
SCARB2, ACBD5, CXXC5, TEX2, SLC43A3, CCT2, PDE12, INTS14, STX8, TMEM138, FBXO9, EFCAB14, TNIP1, SEC23B, SLC15A4, RPS12, SENP5, REEP5, FANCE, DTNB, OSBP, RBMX, TRIM56, CHST14, RNF24,
MANBAL, PUS7, RUNDC1, FN1, SNAPC5, FBXL12, MIURF, AP1S2, TRUB1, FAM20C, TPGS1, PMAIP1, GLO1, HIP1, LSM14A, SOX12, ADGRD1, TAF8, YKT6, ATP11B, NRIP3, CMTR1, ZNF75A, ZC3H7B, MED12,
ELOVL6, DDIAS, KCNMB4, FCF1, MRPS7, NPTN, CNIH1, STAT5B, TM4SF1, DGCR2, NEDD9, ZMAT2, MAPK9, CREB3L1, SPARC, SPCS2, MGST1, SMDT1, ASXL1, AUNIP, CHST10, ZNF219, NAPG, CUL2, BMPR2,
ATP5MG, BCL2L12, CHAF1B, TOMM7, CCDC127, PRKCA, CCT5, OGT, RNMT, CISD1, ADGRB2, RAB11FIP3, TRADD, BIRC6, AKT1, REEP2, TTI1, CSRP2, PIAS3, IRGQ, ACKR3, SART1, MAGEC1, KTN1, UGDH,
INPP1, PDHX, PMM1, MUC12, TOP2A, FZR1, PLIN4, PAPSS1, MAP1S, UTP11, SDHD, ATP6AP2, ARHGEF19, TIMM8B, SUPT20H, ANGEL2, RPL23, CD276, NACC2, LANCL1, SMIM29, SEMA6B, SARAF, HBP1, SLC25A24,
CRLF3, SLC25A22, MYBBP1A, STK40, GART, EIF2AK1, HIF1AN, PLCG1, SLC48A1, PAQR8, ZBED1, GTF2H3, SLC25A13, ELFN1, LRIG3, SFMBT1, RTN4, MKLN1, PPP4R2, REST, RPL35A, CTSZ, AZIN1, HNRNPUL2, NEUROD1,
SAR1A, RNF126, PTPN12, NKX3-1, IDE, SLC66A2, GSPT1, SGCE, TPD52L1, ORAI3, ABHD15, IDH3A, NTM, ELP4, SFTPA2, GLT8D1, GRHPR, SMIM15, IER5, LPCAT1, ZNF609, TMEM25, MB21D2, POLR3A, ATRX,
ATP6V1E2, GLYR1, MPHOSPH9, SLK, PML, SDCCAG8, PDSS1, PSME3, CLIC4, SNX6, MRPL57, MTFMT, SNX9, NUP160, PSEN2, PRPSAP1, RDH14, CTDSP2, NR2F2, ARFGEF2, PHF21A, ERH, PRPF31, GABARAPL2, MAP2K3,
FAT1, CSTF2, GTF3C6, ZFYVE27, SEC24C, RAD23B, NDEL1, RSU1, PLAU, MAP3K7CL, NDN, LAYN, RHPN2, CUX1, DNAJB11, ARF4, PDHB, NME4, RIMKLB, VPS52, ZDHHC2, SMIM12, ZNF143, SYMPK, XPNPEP1,
THYN1, SFXN2, CSTF1, ASRGL1, RIC8B, COIL, GGH, BLCAP, RTKN, MORF4L2, EXOC2, CPEB1, HNRNPH2, R3HDM1, RPS27A, TIPIN, VTA1, FUCA1, DENND10, ATP5MC1, SNRNP35, ABHD17B, SLC30A3, CERK, IFT38,
MCUB, UBE2I, RIPK1, ABHD2, IPO7, PKN2, TIMM23, POLR3K, C1orf52, ARIH1, FBXL15, TK2, YES1, NAT14, KIF1B, ARL2BP, ANKRD52, MMP23B, DHPS, CXorf38, SLC35E2B, ZNF33B, RPL10L, DIS3, UAP1,
CLEC16A, NFKBIL1, RPS13, AACS, JADE3, CALM1, ELOC, SUCO, FGFR1OP2, SCAF8, ERP29, FNIP1, CD83, MRPS5, BTBD7, EPHA2, ZFAND1, OSBPL9, ALG12, RBBP6, SELENOI, PCLO, ZNF821, FAM193B, DDX39A,
RSAD1, NDFIP2, TRMT112, ERCC2, HSPA12A, SRF, SYNGR3, SERINC1, GMEB1, DDX55, EFR3A, GFER, WAPL, RRM2, POMZP3, HAUS4, FGD1, CD46, KAT6A, CLTA, IRS1, PTMA, DTYMK, TBC1D2B, SRSF8,
NIFK, TMEM243, NPTXR, KCNN4, SH2D5, ATMIN, PLEKHO2, TEAD2, LSM6, MDFIC, SF3B2, IFT88, RND3, ADCY6, GINS4, PTPN2, CHST3, ZMYND19, KLF10, ACYP1, LRP8, ZBTB34, TMEM41B, CWF19L1, TM9SF4,
ATG5, AMPD2, YEATS2, NSFL1C, SCARA3, HACD1, UBL3, DUS3L, PTDSS2, USP25, DUSP14, ITGA7, PHC1, TANK, BEST1, TAFA5, NEUROD2, BUD31, RPS23, PPP4R3A, KRTCAP2, TMEM53, LYPLA2, PYCR2, ZMIZ2,
PSME1, GORASP2, MTMR12, GXYLT2, JUP, FKBP8, CRLS1, FUBP1, PPP1R26, ENKD1, ZC2HC1A, NPC2, COL6A1, SOX17, ANO10, SERF2, EI24, CBFB, DNM2, PDPK1, CSNK2B, MACF1, TBC1D9B, ZNF24, WDR1,
B4GALNT4, GOLT1B, LMAN2, BRD4, RBM7, ST13, CLPX, NUDCD3, SETD3, GMPR2, DDX23, MTX3, C9orf85, TTC17, CENPF, UQCRFS1, ACSS2, MYD88, INTS11, CLASP2, HOXA10, DCBLD2, VIRMA, SUMO1, NPHP4,
SLC35A2, LTV1, CCNJL, IFITM2, SSH2, ANKFY1, RAB3GAP2, POLR2M, MOB3A, UBE3C, CREB3L4, HSCB, WDR25, MRI1, LDLRAD4, PRIM2, CLCF1, RIOX2, CCDC34, CYB5R5, CDCA8, TBC1D20, DGKZ, SPACA9, SCAMP5,
ATP8B2, NBAS, SRD5A1, GADD45A, PMEPA1, MMAB, TOM1L2, ARID4B, BZW2, MCL1, MPV17L2, WLS, AGAP1, FAM131A, CYBRD1, NMNAT1, CXXC1, NIF3L1, KIF13A, ZKSCAN5, SDK1, SUPT5H, CMTM7, SSU72, PNMA2,
FUCA2, NNMT, TGFBRAP1, PKD1, PPP2CB, HADH, OLA1, ERCC6L2, RAB23, RIC1, ERCC6, PRPF40B, TMEM87A, CRELD1, DDTL, DMAC2, NELFCD, PALLD, TAF12, C1QTNF2, FSCN1, FBXO7, SFXN1, TUT4, WAC,
INO80B, HSD17B14, P4HA2, PPP3CA, DERL1, SIRPA, UNC93B1, TRMT5, TP73, DSG2, EHD4, FOS, WDR70, CATSPERH, RAVER1, XRCC6, PTPRJ, CHST6, GSDMD, CERS2, PTMS, SMIM10L1, ARTN, BCL7B, APEH,
CDK5R2, SEC22B, TBP, RNFT2, CENPE, CENPU, ZMAT3, CDPF1, COX16, AHNAK, ZNF286A, MNT, GRN, SNRPG, EIF4A2, RILPL2, ETV6, SLC12A2, LRRC37B, BOLA3, MCM3, CLDN12, AMIGO2, AXIN2, CHRAC1,
PMPCB, RBFOX2, PRKAR1A, FAM91A1, NUB1, ERRFI1, PDE4DIP, RAB5IF, PRR7, TSC1, EID2B, DDR1, MN1, CKS1B, KIF20B, AFG3L2, NIPA1, MYO18B, PGM1, E2F7, RAC2, TRIM3, GPANK1, MAP1LC3B, REPS1,
RFNG, PGM5, INKA1, TMED10, NAMPT, BLOC1S1, SLC35E3, VDAC1, HMGN3, TANGO2, LUC7L2, SIAH2, MUSK, CBX1, FGF23, MRPS25, PABPC4, TRMT61B, PSMD8, SNIP1, TUBB4A, ASCC2, RAB3GAP1, RNF20, PTGR1,
SMG1, PDRG1, BTBD1, MRPS33, CRTAC1, ZNF511, KLF3, FBXL3, RRM2B, SGK3, GTF2H4, CMTM3, MCFD2, HECW1, TPBG, NOB1, DOHH, PDS5B, MAIP1, RERE, TAF3, CTDSP1, TMEM9, KCNH8, PITHD1,
FBXL20, IQCB1, PSMC4, STAB1, ZCRB1, RTF2, PODXL, SMN2, HSPH1, MZF1, RASA4B, TBCE, ZNF227, ARVCF, SLC66A3, CLIP1, UBE2V2, TCEAL4, LATS2, RPS6, KRT34, NOTCH2, CASTOR2, CDIP1, ATP13A2,
LAP3, RNASEH2B, WDR54, RNF25, KMT5A, SLC41A1, HNRNPU, PTGFRN, TIA1, GJA1, SLC35B1, MAN2C1, COG4, MAZ, TXN2, PARP12, UQCRHL, CCHCR1, KLHL7, ZNF343, COX10, SREK1, ATP6AP1, MOCS1, CDC7,
NARS2, ASB1, BPTF, DGKA, BAK1, DPYSL5, FIGN, EPC2, NKTR, PTP4A3, SMARCB1, FBRSL1, NEK2, SNAP29, MCRIP2, RPS6KB1, FBH1, HNRNPA1, SEMA4F, SH2B3, NSUN2, COL4A1, ZC3H8, DNAJC5, CHEK2,
ANAPC4, ARCN1, COPS2, TIMELESS, TEAD1, PBX3, LAMTOR3, DHX37, RFX1, SSBP3, GPR75-ASB3, KIAA1143, RABL2A, ZNF771, DCUN1D4, ZFP91, TM9SF1, CCDC51, AKIRIN1, PCYT1A, ASS1, LYN, BTBD10, PIF1, NR2C2,
IVNS1ABP, GPATCH2L, CXCL16, KHDC1L, LIN54, LSM10, IER2, RAB24, NECAP2, WRAP53, ANAPC16, AOPEP, AP1S3, CEP97, PIGQ, TMCC1, ZCCHC8, TMEM126B, POLR1D, NISCH, MED13L, RAP2A, WNT10A, CALN1, PPP1CC,
SENP3, HSP90AA1, RFXANK, MTERF4, CUL4A, VHL, INIP, GTF2B, DENR, FGF13, SRSF2, SEMA4B, NAGA, GBE1, LMNB2, AQP11, LTBP3, DAB2IP, DCAF8, ACTR1A, EXOC1, TOMM5, FYTTD1, SAV1, ETV3,
SBNO2, RPL14, NPC1, PRKD2, NEURL1B, IL27RA, MTMR3, TMEM200C, RSF1, AGBL5, TOMM20, TACR1, SLC31A1, MRPS35, ABAT, GOLGB1, RUBCN, ELAC2, RIC3, KDM5B, ARHGAP29, CRAMP1, RAB10, YTHDF1, SLC2A10,
KANSL1, ZNF528, FARSB, C8orf58, TRIP6, TRIM58, AREL1, CD9, PROC, FHL2, UBIAD1, SCAF1, NUP155, DKK3, TMEM271, PSMA2, ARL6IP1, PSD3, ARL6IP6, LARP6, INSIG1, TPT1, SUN2, CCN2, WDR6,
BAHD1, MAST4, UBL5, CD47, NUMA1, FAM162A, TOX4, MRPL30, UBE2L5, BCL11B, GALNS, PLAT, DNAH14, SNAPC4, HUWE1, MAGED4B, TERF2IP, CDC42, ZC3H3, SLC25A33, S100A10, RILPL1, ANKRD37, SARDH, DDX42,
USP4, PCLAF, GRK3, SGF29, DKC1, CCS, OGA, RPS8, DYNLL1, CD55, HHAT, PPP4R3B, CIB2, PDIA6, ADAT1, MUL1, PLPP2, SEC61B, PAX5, DIPK1A, SRPX2, RRP1B, SFXN3, GLOD4, DUSP16,
GRAMD4, ZNF684, METTL2B, APLP2, MIS18A, GPR107, SEC16A, RETREG3, RAB11FIP5, RAB40B, GLRX, PPM1G, SLC25A5, CNOT1, SPICE1, MLXIP, DDHD2, EPOR, TEFM, SPHK2, MICOS10, SOCS6, BUD23, DEPDC5, BTG1,
HDAC11, PRDX1, NXT1, SELENOF, MAGEA3, SLBP, RAI14, SLC2A1, ATIC, RPL12, ITGB5, SMARCD2, GABPA, OSTC, HOXA11, TMBIM4, ZNF532, TMEM158, C1orf50, ABHD10, SPIDR, NUP133, RRP36, SMARCA4, ABITRAM,
CCDC137, OTUD5, FAM43B, TMEM92, NPEPL1, MFHAS1, ZNF211, FAR1, CEP57, FZD2, CYB5D2, BNC2, NFS1, CNIH4, TGM2, PRMT6, THOC7, C1orf198, BCL11A, TRIM38, PDP2, TMEM165, DNAJC24, SMC6, ACSL4,
ITGB3BP, EIF3D, NDUFAB1, SUPT4H1, RPL19
